# AA-56-DV95_0.1uM

Organism: Homo sapiens
Source: Harmonizome dataset NIBR DRUG-seq U2OS MoA Box Gene Expression Profiles
Set type: drug perturbation
Association: gene-drug perturbation associations by differential expression of gene following drug perturbation
Measurement: gene expression by RNA-seq

Dose=0.1uM (Novartis)

Increased expression (5):
PSMB3 TMEM258 FAU GBP5 LGALS1
